ETC-206_NCI-H460
Homo sapiens, Harmonizome dataset Tahoe Therapeutics Tahoe 100M Perturbation Atlas

ETC-206 perturbation in NCI-H460 cell line (Tahoe Therapeutics)

Set type: drug perturbation
Association: gene-drug perturbation associations by differential expression of gene following drug perturbation
Measurement: gene expression by RNA-seq

Increased expression (100):
- PDE4D (phosphodiesterase 4D)
- PSD3 (pleckstrin and Sec7 domain containing 3)
- PDE10A (phosphodiesterase 10A)
- CD55 (CD55 molecule (Cromer blood group))
- COL5A2 (collagen type V alpha 2 chain)
- DST (dystonin)
- HSP90AA1 (heat shock protein 90 alpha family class A member 1)
- PITPNC1 (phosphatidylinositol transfer protein cytoplasmic 1)
- CDH11 (cadherin 11)
- PM20D1 (peptidase M20 domain containing 1)
- DPP10 (dipeptidyl peptidase like 10)
- P3H2 (prolyl 3-hydroxylase 2)
- PDLIM5 (PDZ and LIM domain 5)
- PRKN (parkin RBR E3 ubiquitin protein ligase)
- COL8A1 (collagen type VIII alpha 1 chain)
- PDE3A (phosphodiesterase 3A)
- CDH13 (cadherin 13)
- MAML3 (mastermind like transcriptional coactivator 3)
- KYNU (kynureninase)
- SMOC1 (SPARC related modular calcium binding 1)
- PLEKHA5 (pleckstrin homology domain containing A5)
- NALF1 (NALCN channel auxiliary factor 1)
- DYNC1H1 (dynein cytoplasmic 1 heavy chain 1)
- ADARB2 (adenosine deaminase RNA specific B2 (inactive))
- PTPRM (protein tyrosine phosphatase receptor type M)
- SH3KBP1 (SH3 domain containing kinase binding protein 1)
- PLCB1 (phospholipase C beta 1)
- SMAD2 (SMAD family member 2)
- IMMP2L (inner mitochondrial membrane peptidase subunit 2)
- SPOCK1 (SPARC (osteonectin), cwcv and kazal like domains proteoglycan 1)
- ASPH (aspartate beta-hydroxylase)
- ANTXR1 (ANTXR cell adhesion molecule 1)
- SPTBN1 (spectrin beta, non-erythrocytic 1)
- DOCK5 (dedicator of cytokinesis 5)
- GRAMD1B (GRAM domain containing 1B)
- RAD51B (RAD51 paralog B)
- EEF2 (eukaryotic translation elongation factor 2)
- ADGRD1 (adhesion G protein-coupled receptor D1)
- SLC44A1 (solute carrier family 44 member 1)
- COL4A5 (collagen type IV alpha 5 chain)
- GDA (guanine deaminase)
- VCL (vinculin)
- INTS6 (integrator complex subunit 6)
- ENO1 (enolase 1)
- PDE7B (phosphodiesterase 7B)
- RAB3B (RAB3B, member RAS oncogene family)
- LSAMP (limbic system associated membrane protein)
- MAP7 (microtubule associated protein 7)
- HSPA8 (heat shock protein family A (Hsp70) member 8)
- PCBP3 (poly(rC) binding protein 3)
- KIAA0825 (KIAA0825)
- DOCK4 (dedicator of cytokinesis 4)
- HERC4 (HECT and RLD domain containing E3 ubiquitin protein ligase 4)
- PRKAA2 (protein kinase AMP-activated catalytic subunit alpha 2)
- AUTS2 (activator of transcription and developmental regulator AUTS2)
- BASP1 (brain abundant membrane attached signal protein 1)
- CREB3L2 (cAMP responsive element binding protein 3 like 2)
- CADM2 (cell adhesion molecule 2)
- SLC2A13 (solute carrier family 2 member 13)
- ZSWIM6 (zinc finger SWIM-type containing 6)
- RTN1 (reticulon 1)
- CTIF (cap binding complex dependent translation initiation factor)
- NTN4 (netrin 4)
- AGAP1 (ArfGAP with GTPase domain, ankyrin repeat and PH domain 1)
- EXT1 (exostosin glycosyltransferase 1)
- XYLT1 (xylosyltransferase 1)
- RPL4 (ribosomal protein L4)
- ITPK1 (inositol-tetrakisphosphate 1-kinase)
- CHL1 (cell adhesion molecule L1 like)
- CACNA2D3 (calcium voltage-gated channel auxiliary subunit alpha2delta 3)
- PCBP2 (poly(rC) binding protein 2)
- MCL1 (MCL1 apoptosis regulator, BCL2 family member)
- ATP2B1 (ATPase plasma membrane Ca2+ transporting 1)
- ACTG1 (actin gamma 1)
- ATRX (ATRX chromatin remodeler)
- AHNAK (AHNAK nucleoprotein)
- BZW1 (basic leucine zipper and W2 domains 1)
- ALPK2 (alpha kinase 2)
- ARHGEF7 (Rho guanine nucleotide exchange factor 7)
- POTEF (POTE ankyrin domain family member F)
- RPH3AL (rabphilin 3A like (without C2 domains))
- GLCE (glucuronic acid epimerase)
- GREM2 (gremlin 2, DAN family BMP antagonist)
- LDHA (lactate dehydrogenase A)
- BNIP3 (BCL2 interacting protein 3)
- ATXN1 (ataxin 1)
- NFE2L2 (NFE2 like bZIP transcription factor 2)
- SCARA5 (scavenger receptor class A member 5)
- PRELID2 (PRELI domain containing 2)
- SVIL (supervillin)
- RPL3 (ribosomal protein L3)
- PCDH15 (protocadherin related 15)
- RABGAP1L (RAB GTPase activating protein 1 like)
- AEBP2 (AE binding protein 2)
- GLCCI1 (glucocorticoid induced 1)
- UCHL1 (ubiquitin C-terminal hydrolase L1)
- DUSP4 (dual specificity phosphatase 4)
- LOC102724023 (glutamine amidotransferase class 1 domain containing 3B)
- CTNND2 (catenin delta 2)
- PKM (pyruvate kinase M1/2)

Decreased expression (100):
HSPA5, NAMPT, HSP90B1, CXCL8, GAPDH, SPAG9, RTN4, ERO1A, ELL2, TRIO, TM4SF1, GOLGA4, TFPI2, OGA, RBPJ, TXNRD1, RBM39, NDRG1, KMT2E, MDM2, PTMA, FTL, FAM13A, GBE1, TMSB10,
KMT2C, FN1, NUP58, ESYT2, GARS1, USP3, KDM3A, WDR45B, UBA6, FNDC3B, TAF1D, LIMCH1, IGFBP3, CANX, PDIA3, HELZ, NUCKS1, PTPN12, BRWD3, SOD2, AGFG1, ATP13A3, PDGFA, HIF1A, MAP3K2,
SUCO, MXI1, BTAF1, ZNF292, DDIT4, RICTOR, CNOT2, NEK7, ABL2, ARID4B, MORF4L2, LMAN1, POLR2A, WSB1, NGLY1, RAP1B, TPD52, RPS6KA3, RAI1, RAB1A, PSMD14, RASSF8, STARD4, SCD, COPA,
B2M, TRA2A, NPEPPS, BIRC6, SLC2A3, NAP1L1, PDIA6, MATR3, AFF4, TENT5A, ACBD3, GPRC5A, TSC22D2, ANXA1, AP3B1, NOP58, SCAF11, HILPDA, B4GALT5, CRIM1, ZC3HAV1, AVL9, COG5, UBC, STC1
